Gene set: CPC006 COV644 6H-ag14361-25.0
Species: Homo sapiens
Database: Enrichr library LINCS L1000 Chem Pert
Set type: genes differentially expressed after treatment with a drug or compound
Resource: https://clue.io/

Up-regulated or higher (113):
GYG2 PKIG QKI IL27RA L1CAM LETM1 TBX10 NFKBIE LGR4 CAPN10 ITIH4 UBAP2L HUS1 NSUN6 AGER PDE4DIP PLPBP NR3C2 PRPF18 ARHGAP26 NPAS2 WASHC4 AKAP13 MEAK7 HAVCR1
HNRNPA3 PATJ TNFAIP8 OR7A5 NR3C1 DTNA ABCC8 NR0B2 RAB2A ABR ITCH TAOK2 AHCYL2 TCFL5 ACAA2 PHC1 SLCO5A1 REEP5 MFNG LMO4 LSM14A CASP1 LHCGR CTTN MAPRE3
TAF1D NR4A3 IMPG1 PRKCI IER3IP1 USP7 RIMS2 STX11 IGFALS ELOVL6 ENDOU PTPRB LOXL2 PPIA ZNF83 NOS2 HSPG2 DNAAF11 LMX1B ARHGAP33 CTSZ BIRC3 PPFIBP2 PGGT1B KCNJ3
IBTK PTPN21 NUDT18 HUNK YTHDF2 SPDL1 MIIP LONP2 ABCB6 NPHS1 RERE NRP1 RTN3 KCND3 TCF12 IMPDH1 EHD3 SLC29A1 CTSS ARHGAP22 EID1 ARHGAP19 SMYD3 LAMA2 BNIP3
PRR14 KLK8 JUN FAIM COPZ1 CAPG MTCL1 ATXN2L PLSCR2 NEU2 LOX WFDC8 ITGB5

Down-regulated or lower (110):
ABHD2, AGXT, AICDA, AKR1C1, ANGPTL2, ANKRD10, ANKRD36BP2, ANXA11, AP3S2, APBB2, APOC4, APOO, APPBP2, ARHGAP25, ARPC2, ARPP19, ASGR2, ATF4, ATXN7L1, B3GALT1, BCAT1, BCAT2, BCL7A, BNC2, BSPRY,
BTC, C9, CA12, CALR, CBR3, CCL19, CD2BP2, CD6, CD7, CDC14B, CEBPE, CENPC, CETN3, CFLAR, CHI3L1, CHIC2, CIAO3, CLEC16A, CLNS1A, COPS7A, COQ8B, CORO1A, CRB1, CREBL2, CROCC,
CSN3, CUL4B, CYLD, DAXX, DDIT4, DDX19A, DHRS12, DIAPH1, DIAPH2-AS1, DSG2, DSN1, EDRF1, EED, EEF1D, EGFR, EML3, ESRRA, ESS2, EXOC7, FAM163A, FASTKD1, FGF20, FN1, FOXJ3, GABRA4,
GGA1, GGTLC2, GNA11, GRIN2C, GSTA4, GTF2E2, HAND2, HEBP1, HFE, HNRNPH2, HRH3, HSPH1, HTRA1, IGHM, JADE2, KLHL21, LIPA, LOC100287483, LST1, MBOAT7, MELK, MRPS2, MYCBP, PCM1, PLPP1,
QTMAN, RNH1, RTL10, SBSPON, SPAG7, TIAM1, TWF2, ZNF586, ZNF79, ZSCAN5A
